Organism: Homo sapiens
Source: Harmonizome dataset Carcinogenome Chemical Perturbation Carcinogenicity Signatures
Set type: small molecule perturbation
Association: gene-small molecule perturbation associations by differential expression of gene following small molecule perturbation
Measurement: gene expression by L1000 assay

Increased expression (140):
BZW2, HOXA10, TRIB1, HOXA10-HOXA9, NUCB2, BAD, CDPF1, USP6NL, IER3, CEBPD, MYBL2, FHL2, KIAA0319L, NTSR1, NOTCH1, FSD1, SQSTM1, TUBB6, INTS8, EXOSC4, PDCD1, CXCL13, HSPB8, BACE2, CHIC2,
BATF, FZD7, TBC1D8, RMC1, CCNF, POMC, DUSP6, CERS6, AOX1, MTCL1, JPT1, EIF3B, DUSP5, RBBP8, CYB5R1, SAV1, COQ10B, SOX4, SULT1C4, STEAP1B, SERPING1, H2BC12, RBM47, ZFAND5, DMAP1,
BUD31, EGR1, SERPINE1, NFE2L3, AKAP12, SH3YL1, CRIM1, AZU1, CTNNB1, RAC2, APOBEC3F, ETV4, ASCC2, ABCA3, EVX1, PSMD14, ZBTB7B, GADD45A, DEPP1, CSTA, CCNP, CPZ, MAPK13, TERF2IP, DNMT3A,
BMS1, DEF6, GLB1L2, CPNE7, EIF6, P2RX1, DKKL1, SH3BP1, TFCP2, PSMB5, ARHGAP12, ELANE, CTNNAL1, AEN, VSIG10, FKBP9, TRIM5, KLF6, NT5DC3, TSPAN5, NT5E, PRH1, SERPINB8, VAMP8, TNFAIP8L2-SCNM1,
HCCS, PARM1, SYNPO2, MTX1, ADAM9, ITGA5, SERPINB10, TMEM59L, PLAAT3, LGALS8, FES, SDC4, SLC67A1, OLFML1, LHB, GTF2B, STARD8, KCNG2, PSMD2, CD163L1, SYF2, SURF2, CLDN7, RAB40C, PRSS22,
TCF15, FAT1, STK11, SNAPC2, INPP5J, PTPN3, PTER, HERPUD1, TPSD1, GADD45G, EIF2B4, HOXA6, ARHGEF28, RHOC, PDCD11

Decreased expression (267):
PSMD10, UFM1, HMGCR, THAP11, TRIB3, RECQL, GOLT1B, GNAS, CIAPIN1, AURKB, FBXL12, ASF1B, MED21, CXADR, HMGN2, SLCO1C1, SQLE, GPR171, NCAM2, RPAP1, PGM3, KCTD7, TOP2A, CDC45, PYROXD1,
APOH, MC4R, LHPP, PEAK1, LCT, CALM2, TRAT1, TAF9B, RBM4B, COQ9, TMEM208, CLEC4E, NDUFA1, TMOD2, WDR5B, TRMT5, PRR3, SRP9, PLS1, MORF4L2, EIF3E, THNSL1, EZH2, BRINP3, HADH,
HMGCS1, STMN1, USP1, YIF1A, DEK, H3-3A, ATP2B1, OIP5, HAUS7, KIF4A, PRR5L, MIS12, ZNF672, APOA2, OLR1, PTPRD, TMLHE, PPM1E, BET1, REG3A, MYNN, EDIL3, ACTR8, PDE3A, GATB,
ZNF266, SLC30A10, TBC1D31, MYEF2, ITM2B, COPZ1, BTN3A2, NEK2, NUSAP1, COMP, SLC29A2, ZMYM3, RNF220, MOXD1, NEMP1, SCAMP2, MAT2B, CDC25C, YIPF5, SCCPDH, S100B, TIMELESS, SNTG1, CCL16, CYREN,
BAHD1, PVRIG, TF, ADGRL3, CCNA2, COX7A2, MSMO1, HNRNPH2, PIGN, SYNDIG1, ISOC2, SLC25A1, IDI1, ZNF711, SLC30A4, TM7SF2, LBR, TIRAP, GPR20, ASTE1, AQP4, OBI1, ING4, WBP11, PDE3B,
BTN3A3, LANCL1, POLR3F, XYLT1, MKS1, POMK, TMEM115, SHFL, THAP9, ADH6, KCNA5, TM9SF3, JAKMIP2, MIS18A, LGR5, CYP27A1, SF3A3, TMEM39A, SCG3, FNTA, CENPE, POLA2, GDPD5, MANEA, DHFR,
PURA, CCKBR, ZNF536, TBC1D12, ADI1, KIF11, PABPC1, ZFP69B, AQR, RABL3, MAGT1, IFITM1, PAAF1, DHCR7, SETD6, CEP72, SULT1E1, CYP3A43, XPO7, MAP2K6, TAF7L, BCL2L11, TRIM49D2, BGLAP, PDZD2,
RWDD2A, LCMT2, WIPF1, MPPED2, BIRC5, ZBED8, LOC102723713, MATN3, WDR33, UBE2A, CLUL1, SLC4A4, OR7A5, POTEF, DEPDC1, UBA2, COL9A1, NDUFB1, POU4F1, SP8, MCM5, IST1, TMA7, GINS3, CTDNEP1,
SLC9A8, ODAM, SLCO2B1, LRRC8D, ATP5PF, TDRKH, FKBP10, CBX5, CAMTA1, PLEKHG5, TTC33, ERI3, CDC7, DGAT1, ATP5PO, PPP2R2B, NKX2-2, ZNF287, STAG2, NUTF2, DUT, ATP11B, ADIPOR2, MAD2L1, RPL36A,
DYNC1LI2, ERG28, TMEM97, NIPSNAP3B, ZNF76, TIMM8A, NRTN, PDZRN3, STK38L, AKR1D1, CD96, IFRD2, H2AX, DHRS11, SOAT2, MCM3, ABI3BP, LRRC31, NT5DC2, SOX18, CWC25, HSPB7, WWP2, CPLANE1, SAC3D1,
RNPEPL1, LRIG1, OCA2, SLC26A6, PLEKHB1, UFL1, STRN4, GABRA2, MAP3K7, INTS9, RPS25, CHD3, CDK2, ASXL3, GINS2, KLHL26, EED

Set: CRCGN015_HEPG2_48H:F02
diethylstilbestrol 33.49 um perturbation at 48 h in HEPG2 (Carcinogenome)
